Organism: Homo sapiens
Source: Harmonizome dataset LINCS L1000 CMAP Chemical Perturbation Consensus Signatures
Set type: small molecule perturbation
Association: gene-small molecule associations by differential expression of gene following small molecule perturbation
Measurement: gene expression by L1000 assay

Increased expression (31):
C10orf88, PARP8, ZNF202, HINFP, YRDC, RAD51, SHCBP1, TBP, CHEK1, ARRB2, AIRE, MTRF1, NFRKB, PRPS1, PPCDC, MTHFD2L, PPP4R3B, ANKRD49, ABCD4, STX2, HSPBAP1, SUPT3H, PRAMEF10, TRAF6, DAP3,
KIF18A, EIF1AX, SLC25A14, SC5D, PPT1, CCNB2

Decreased expression (32):
- SRC (SRC proto-oncogene, non-receptor tyrosine kinase)
- TIMP1 (TIMP metallopeptidase inhibitor 1)
- FABP4 (fatty acid binding protein 4)
- TFCP2L1 (transcription factor CP2 like 1)
- ZFHX3 (zinc finger homeobox 3)
- MCF2L (MCF.2 cell line derived transforming sequence like)
- FGD1 (FYVE, RhoGEF and PH domain containing 1)
- MSMB (microseminoprotein beta)
- ADH1B (alcohol dehydrogenase 1B (class I), beta polypeptide)
- SPINT1 (serine peptidase inhibitor, Kunitz type 1)
- MS4A1 (membrane spanning 4-domains A1)
- TEAD3 (TEA domain transcription factor 3)
- ACKR4 (atypical chemokine receptor 4)
- ENPP1 (ectonucleotide pyrophosphatase/phosphodiesterase 1)
- HEG1 (heart development protein with EGF like domains 1)
- MGAT3 (beta-1,4-mannosyl-glycoprotein 4-beta-N-acetylglucosaminyltransferase)
- TCF4 (transcription factor 4)
- SCNN1A (sodium channel epithelial 1 subunit alpha)
- RBM15B (RNA binding motif protein 15B)
- TIMP3 (TIMP metallopeptidase inhibitor 3)
- TPM2 (tropomyosin 2)
- MMP7 (matrix metallopeptidase 7)
- TNFRSF21 (TNF receptor superfamily member 21)
- ZHX3 (zinc fingers and homeoboxes 3)
- CSE1L (chromosome segregation 1 like)
- GABRP (gamma-aminobutyric acid type A receptor subunit pi)
- SEMA3C (semaphorin 3C)
- RIPPLY3 (ripply transcriptional repressor 3)
- MFGE8 (milk fat globule EGF and factor V/VIII domain containing)
- SLC6A6 (solute carrier family 6 member 6)
- ANK1 (ankyrin 1)
- COL10A1 (collagen type X alpha 1 chain)

Gene list: BRD-K34800739
